# A549 ZM 447439 10UM 24H

Organism: Homo sapiens
Source: Enrichr library Sciplex Drug Perturbation Signatures 2025
Set type: genes differentially expressed after treatment with a drug or compound
Resource: https://jaspar.elixir.no/

Up-regulated or higher (499):
ABCC2, ABHD3, ABL2, ABLIM1, ABTB3, ACACA, ACLY, ACSF2, ACSS2, ACTN4, ADAM9, ADD3, AFF1, AFF4, AHNAK2, AKR1B1, AKR1B10, AKR1C1, AKR1C2, ALDH1A1, ALDH3A1, AMBRA1, ANK3, ANKRD13C, ANKRD28,
ANKRD30A, ANKS1B, ANO10, ANTXR1, ANXA1, ANXA13, ANXA4, AOPEP, AP1S3, AP2M1, APRT, ARFIP2, ARHGAP12, ARHGAP18, ARHGAP24, ARHGAP27, ARHGAP5, ARIH1, ARL15, ARMC9, ARNT2, ARPC1B, ASCC3, ASPH, ASTN2,
ATP13A3, ATP2B1, ATP6AP2, ATXN7L1, AVEN, B4GALT1, BAX, BAZ1A, BBX, BCAS3, BCL2L1, BICC1, BICDL1, BLTP2, BLVRB, BOD1L1, BPTF, C1QTNF6, CA12, CAB39, CADPS2, CALD1, CAMK1D, CAMK2D, CAMK2G,
CAMKK2, CAPN2, CASK, CBR1, CCDC47, CCNY, CD24, CD59, CD63, CD70, CD81, CDK12, CDK5RAP2, CDK6, CDPF1, CEACAM6, CFDP1, CHD9, CHORDC1, CLIP1, CLIP2, CLIP4, CLPTM1, CLTC, COL4A5,
COPB1, COX7A2, CPNE4, CST3, CTNNA2, CUEDC1, CYB5B, CYRIB, CYTH1, DCLK2, DENND1A, DENND4A, DERL2, DGKG, DGKI, DHCR24, DHCR7, DHX30, DIAPH2, DNM3, DNMT3A, DOCK4, DOCK8, DPP7, DPYSL2,
DRC9, DST, DTWD2, EFNA5, EGFR, EIPR1, ELMO1, EMC7, ENO1, EPB41L1, EPB41L4A, EPB41L5, EPHA2, EPHX1, ERC2, ERRFI1, ETFA, EXOC6B, FADS2, FAM168A, FASN, FDFT1, FDPS, FDXR, FGFR4,
FHIT, FLNA, FMN1, FTL, FXYD2, G6PC3, GALM, GALNT1, GALNT10, GALNT11, GCC2, GCLM, GCNT2, GCNT3, GDF15, GIPC1, GLIS3, GLO1, GMNN, GNAI1, GNAQ, GOLGA4, GOLM2, GPC1, GPRC5A,
GPX2, GRB2, GRIN2B, GTF2IRD1, HABP4, HDAC4, HDHD3, HEATR5A, HECW1, HERC4, HGD, HIF1A, HIP1, HMGCS1, HNF1A, HNRNPA2B1, HOOK3, HPGD, HS1BP3, HSD17B12, HSD17B14, HSD17B3, IDH1, IFNAR2, IGF1R,
IGF2BP3, IGFBP4, IGFBP6, IKBIP, IL6ST, INO80D, INSIG1, ITFG1, JAK1, KDELR1, KRIT1, KRT7, KRT8, KRT81, LACTB2, LAMC1, LAMP2, LASP1, LDAH, LDHD, LGSN, LHFPL2, LITAF, LMBR1, LPP,
LRP10, LRRC28, LRRC41, LRRFIP1, LURAP1L, M6PR, MACF1, MACO1, MAGED1, MALT1, MAML3, MAP1B, MAP2K6, MAP3K11, MAP7, MAPK14, MAPKAP1, MARK2, MARK3, MAVS, MBNL1, MDM2, MED13, MEF2D, MEGF9,
METTL8, MFSD6, MGAT5, MGST1, MIA3, MLLT3, MMAB, MPG, MPZL1, MRPL11, MSI2, MTHFD1L, MUSK, MVP, MYL6, MYO15B, MYO1B, MYOF, NBEA, NDFIP1, NDUFAF6, NDUFAF8, NEB, NEBL, NEDD4L,
NFAT5, NIBAN2, NME7, NPTN, NR5A2, NRCAM, NT5C3A, NUAK2, OPN3, ORAI2, OSBP2, OSGIN2, OSMR, PACS1, PALLD, PANK2, PAPPA, PCCA, PCDHB16, PDE3A, PDE4D, PDE7B, PDGFD, PDLIM5, PERP,
PHF21A, PHIP, PHKB, PHLDA3, PHYKPL, PI4KA, PKD1L2, PLCB4, PLCD3, PLD3, PLD5, PLEC, PM20D1, PNPLA6, PNRC1, POFUT3, POLH, POLR2L, POMGNT1, PON2, PPFIBP1, PPM1H, PPP3CA, PPP4R3A, PRKAR2A,
PRKCA, PRKCI, PRKD2, PRSS23, PRSS3, PSMC3, PSME3IP1, PTER, PTGR1, PTGS2, PTPN2, PTPRG, PTPRJ, PTPRK, PTPRM, PYDC1, PYGB, QSER1, R3HDM2, RAB10, RAB2A, RAB3B, RALA, RBCK1, RBM47,
RBMS1, RERE, RFX7, RGS20, RHOQ, RILPL2, RIN2, RNASEH1, RNF213, ROCK2, RPL27, RPLP2, RPS19, RPS24, RPS27L, RPS3, RPUSD3, S100A10, S100A4, S100A6, SAR1B, SBNO1, SCAMP4, SCARA5, SCD,
SCD5, SCMH1, SEC31A, SEL1L, SEMA3A, SEMA4G, SERGEF, SERPINE1, SGCD, SHKBP1, SIPA1L3, SIRT2, SKAP2, SLC12A6, SLC25A39, SLC25A46, SLC27A4, SLC2A6, SLC35D2, SLC35F5, SLC38A6, SLC3A2, SLC52A2, SLC7A11, SLC7A8,
SLIT3, SMIM29, SNF8, SNX14, SNX29, SOCS5, SOX4, SPATA17, SPINT2, SQLE, SQSTM1, SRMS, SRPK2, ST6GAL1, STAT3, STOX2, STX16, SULF2, SWAP70, SYNE2, SYT1, TANGO6, TAPBP, TBC1D14, TBC1D5,
TBCB, TCP11L1, TERF2, TET1, TGFBI, TGM2, THSD4, THSD7A, TIGAR, TM4SF20, TM7SF3, TMEM117, TMEM135, TMEM192, TMEM214, TMEM230, TMEM97, TMPRSS4, TMSB10, TNFAIP2, TNFAIP8, TNFRSF10B, TNFSF15, TNS3, TOB1,
TOM1L2, TOR1AIP2, TP63, TPD52L1, TPM1, TPM4, TRAK1, TRAM1, TRAPPC9, TRIP11, TRIP12, TRIP4, TRIR, TSG101, TTC7A, TTYH3, U2SURP, UBASH3B, UBE2H, UBE3C, UBL4A, UBTD2, USP32, USP9X, USP9Y,
UVRAG, VCAN, VPS13A, VPS13C, VPS13D, WASL, WDR7, XPNPEP1, YIF1B, ZBTB20, ZFR, ZFX, ZMAT4, ZMYM4, ZNF217, ZNF235, ZNF254, ZNF398, ZNF516, ZNF562, ZNF609, ZNFX1, ZNRF3, ZZZ3

Down-regulated or lower (500):
DTNB, TRA2A, GLG1, HNRNPUL1, INO80, CEP128, IPO7, MARCHF6, DNM2, SPG11, CCDC138, JPT1, CDC42BPA, ZMYM2, TBC1D8, GBE1, LSM14A, MED29, PKN2, PLCH1, NOL10, NUP98, NRP1, SIPA1L1, NAV1,
DAPK1, EIF2AK3, WRN, FSTL4, CKAP5, ASAP1, PDS5A, LRIF1, PHF20, PTGES3, NAP1L1, USP37, PSMD8, MYO19, RPS6KA3, SCAF11, ID1, GOLGB1, GABRB3, RNF115, GATAD2A, CENPB, MIS18BP1, SHLD2, EXOC4,
PLEKHA5, CALR, ABCC1, TPI1, KDM5A, RBM33, METTL16, RPL18, SEPTIN6, ADCY8, CNTNAP3B, SLC25A12, RAB11FIP3, MYO5C, GNB1, RANBP9, ARHGAP26, WWTR1, MAPK8, SYAP1, HSP90B1, UACA, MCM4, RPL19, TESC,
RHPN2, HSPA9, NCOR1, SFXN1, BRI3BP, KDM6A, MAGI2, DYNC1LI2, DPY19L1, R3HDM1, AFG2A, KMT2A, USP45, SH3KBP1, ARHGAP11B, APP, BLTP3B, GPBP1, RALGAPA1, AGAP1, TCF20, CACNA2D1, HACD2, TCF12, CLMN,
ALDH3A2, DNAAF9, MORC4, GPRIN3, PRPF40A, SKIL, NUFIP2, CAPNS1, ABR, PPP6R3, MUC5B, ELL2, WWOX, CDK13, SH3D19, STRN3, PKM, SH2D4A, TNRC6A, MASTL, ARHGEF28, SOS2, ILKAP, MCM8, UBE2K,
VRK1, ASH1L, FAF2, DNA2, SPATS2, LGALS12, ECPAS, NEO1, NUP62, BAZ1B, AKAP12, ATAD5, SET, PRRC2B, FLNB, AP3B1, ANAPC1, SLC23A1, FGB, RACK1, KLF13, BRIP1, DIAPH3, TUBGCP5, ANKFY1,
GCLC, PTPRA, ATAD2, EHMT1, TMEM245, ZCCHC7, RAD51B, ANKRD44, IGF2BP1, DCBLD2, CALM1, EIF2S2, SLC12A2, RBL1, ZRANB3, MCU, DDX56, ANKRD17, YWHAQ, NHS, PMEPA1, RB1CC1, CPLX2, N4BP2L2, ANXA7,
ZNF106, RNF216, MAP2K4, USP14, POLA1, PDE8A, RPN2, CNKSR3, MTCL2, SMIM44, LPGAT1, TUBA1C, EIF3B, IGFBP3, PCSK5, TAGLN2, FANCI, ARID2, SLTM, EGLN1, DTL, RPS16, AP2A2, SMARCC1, EHBP1,
ELF2, ZFC3H1, ENOSF1, CSGALNACT1, LIPH, RFWD3, PPP2R5C, NFATC2IP, TPR, POLR1B, SERPINA2, PAWR, EIF4B, BSG, TXNRD1, TASOR, PRRC2C, ATE1, ITGB1, TOP2A, CDK19, PAFAH1B1, FAF1, SRRM2, CLU,
PTBP3, CCDC88A, SKP1, IGBP1, MRPS11, RANBP17, CAPRIN1, CNNM1, ZSWIM6, KIF18B, BIRC6, SHLD1, RPL37A, TPD52, AKAP13, PSD3, PKP4, RNF13, NPM1, SUPT6H, MPHOSPH9, GAPDH, CYP24A1, CENPF, ERBIN,
CATSPERB, SSRP1, SRSF4, CFH, TACC2, ASPM, STIL, HUWE1, ADGRA3, FNDC3B, SLC35F3, FCGBP, USP48, ATM, NR4A2, SLC16A3, WDHD1, DOCK5, MKI67, ATAD2B, GANAB, RABGAP1L, USP36, DYNC1LI1, DCAF7,
KIF16B, RASA2, POLK, DOCK1, CCT4, DHTKD1, RAPGEF1, CPT1A, BTBD1, ANLN, DIAPH1, GINS1, VDAC2, TOP1, TRA2B, TRIO, ROCK1, CDKAL1, DLG1, PARP4, CDC25C, ECI1, AGR2, EEF2, MYADM,
GPCPD1, NSD2, PFN1, CEP350, EPRS1, HNRNPR, GLS2, POLR1A, RAI14, LIMCH1, PDIA3, DENND5B, UNK, SELENOI, KAT6B, DHX57, CTDSPL2, TTC28, PPRC1, EZH2, PSEN1, PDE10A, FANCA, FTH1, MAP4,
CSNK2A2, BMPR1A, TPX2, GNB5, PRC1, PIAS1, NUP160, PAN3, LOC112694756, FANCC, TENT2, FN1, PCED1B, LRIG2, PCBP2, AGO2, DHDDS, SLC41A2, HIBCH, MLPH, GIGYF2, JMJD1C, MUC5AC, CUL3, MBTD1,
FOXP1, NCKAP1, HELLS, DNM1L, LGR4, TMEM44, FBXO17, PPP2R2A, ANKH, PAPOLA, PPP2R3C, MICU1, GFPT1, GNG12, ABI2, VCL, C2CD5, TRAF3, FGA, UIMC1, PABPC1, HOMER2, CENPE, HEATR1, FAM107B,
RPL15, ADNP, RBM6, UBAP2, ARPC2, EFTUD2, SLC22A23, ANKRD11, SLC27A2, LMNB2, PBX3, ABCC3, ACTR2, YES1, PRR11, MAPK6, FAM177A1, CELF1, GLI2, LARP4, LUC7L, SOCS4, DSG2, TFPI, ZNF638,
FOXJ3, SOS1, ADGRG6, CBFB, HSPB1, TCERG1, PRKCE, UEVLD, FUS, TRPM7, IGF2BP2, DIP2B, ADIPOR2, UBE2D2, KIF18A, WDR62, SUPT16H, NR1D2, CENPK, HDLBP, LRCH1, NVL, PRIM2, JADE1, RAB1A,
HSP90AA1, SMC1A, IRS2, FNBP4, MED13L, HACD3, DDX46, TAF15, SBF2, PTK2, SAE1, LARP1, PLAUR, RPS11, EML4, SIK3, CAPZA2, FGG, CHD7, PPP1R21, LMTK2, TBL1XR1, MYO1D, TGOLN2, MTUS1,
GALNT15, RRBP1, NETO2, ERC1, HNRNPC, SPPL2A, CCAR1, CPPED1, EXT1, HP1BP3, SH3PXD2A, BRCA1, NOP58, SRPK1, UBR5, SETBP1, GPATCH8, SMG1, KHDC4, SLC39A10, NOP56, ITGB5, RAP1B, RNGTT, LUC7L3,
DNAJC5, DAZAP2, NEK9, PRKDC, NCAPD2, SEC11A, TPM3, CRIM1, COG5, CENPP, MAP3K20, KNTC1, ANP32A, OSBPL10, KIF14, PPM1G, FILIP1, SENP6, CNTN1, ESF1, SNRPB, TANC2, DHX9, AKT3, NCAPG2
